3hr rotenone
Rattus norvegicus, Enrichr library TG GATES 2020

Set type: genes differentially expressed in rat or human cells and tissues after a compound
Resource: https://toxico.nibiohn.go.jp/english/

Genes (136):
- Ablim3 (actin binding LIM protein family, member 3)
- Acer2 (alkaline ceramidase 2)
- Ackr3 (atypical chemokine receptor 3)
- Acot2 (acyl-CoA thioesterase 2)
- Acsm2 (acyl-CoA synthetase medium-chain family member 2)
- Acy3 (aminoacylase 3)
- Amacr (alpha-methylacyl-CoA racemase)
- Arhgef3 (Rho guanine nucleotide exchange factor 3)
- Armcx3 (armadillo repeat containing, X-linked 3)
- Atf3 (activating transcription factor 3)
- Bcl6b (BCL6B, transcription repressor)
- Btg2 (BTG anti-proliferation factor 2)
- Ccl24 (C-C motif chemokine ligand 24)
- Ccl5 (C-C motif chemokine ligand 5)
- Cd320 (CD320 molecule)
- Cdh17 (cadherin 17)
- Cdk17 (cyclin-dependent kinase 17)
- Cflar (CASP8 and FADD-like apoptosis regulator)
- Chka (choline kinase alpha)
- Cidea (cell death-inducing DFFA-like effector a)
- Cited2 (Cbp/p300 interacting transactivator with ED-rich tail 2)
- Cldn10 (claudin 10)
- Cpsf2 (cleavage and polyadenylation specific factor 2)
- Ctdspl (CTD small phosphatase like)
- Cttnbp2nl (CTTNBP2 N-terminal like)
- Cyb5b (cytochrome b5 type B)
- Cyp4a1 (cytochrome P450, family 4, subfamily a, polypeptide 1)
- Cyp4v3 (cytochrome P450, family 4, subfamily v, polypeptide 3)
- Ddit3 (DNA-damage inducible transcript 3)
- Efr3a (EFR3 homolog A)
- Eif4ebp3 (eukaryotic translation initiation factor 4E binding protein 3)
- Esr1 (estrogen receptor 1)
- Etv3 (ETS variant transcription factor 3)
- Fastkd5 (FAST kinase domains 5)
- Fbxo33 (F-box protein 33)
- Fhl2 (four and a half LIM domains 2)
- Filip1l (filamin A interacting protein 1-like)
- Flcn (folliculin)
- Fnip1 (folliculin interacting protein 1)
- Foxo3 (forkhead box O3)
- G6pc2 (glucose-6-phosphatase catalytic subunit 2)
- Gadd45b (growth arrest and DNA-damage-inducible, beta)
- Gdf15 (growth differentiation factor 15)
- Gpr68 (G protein-coupled receptor 68)
- Hacl1 (2-hydroxyacyl-CoA lyase 1)
- Hmgcs1 (3-hydroxy-3-methylglutaryl-CoA synthase 1)
- Homer1 (homer scaffold protein 1)
- Hspa4 (heat shock protein family A (Hsp70) member 4)
- Id1 (inhibitor of DNA binding 1)
- Igfbp1 (insulin-like growth factor binding protein 1)
- Igfbp2 (insulin-like growth factor binding protein 2)
- Il1a (interleukin 1 alpha)
- Ilf3 (interleukin enhancer binding factor 3)
- Inhba (inhibin subunit beta A)
- Inhbe (inhibin subunit beta E)
- Irs2 (insulin receptor substrate 2)
- Jun (Jun proto-oncogene, AP-1 transcription factor subunit)
- Junb (JunB proto-oncogene, AP-1 transcription factor subunit)
- Klf6 (KLF transcription factor 6)
- Lmcd1 (LIM and cysteine-rich domains 1)
- LOC100912151
- LOC100912622
- LOC102546992 (uncharacterized LOC102546992)
- LOC102549726 (uncharacterized LOC102549726)
- Lpar6 (lysophosphatidic acid receptor 6)
- Lpin1 (lipin 1)
- Lrrn3 (leucine rich repeat neuronal 3)
- Mal2 (mal, T-cell differentiation protein 2)
- Mapkapk3 (MAPK activated protein kinase 3)
- Metrnl (meteorin-like, glial cell differentiation regulator)
- MFAP1B
- Mfap3 (microfibril associated protein 3)
- Mpzl2 (myelin protein zero-like 2)
- Mrpl47 (mitochondrial ribosomal protein L47)
- Mrpl50 (mitochondrial ribosomal protein L50)
- Msmo1 (methylsterol monooxygenase 1)
- Mt2 (metallothionein 2)
- Mvd (mevalonate diphosphate decarboxylase)
- Nampt (nicotinamide phosphoribosyltransferase)
- Nfe2 (nuclear factor, erythroid 2)
- Nupr1 (nuclear protein 1, transcriptional regulator)
- Ocln (occludin)
- P2ry14 (purinergic receptor P2Y14)
- Pabpc1l2a (poly(A) binding protein, cytoplasmic 1-like 2A)
- Pdk4 (pyruvate dehydrogenase kinase 4)
- Pelo (pelota mRNA surveillance and ribosome rescue factor)
- Pf4 (platelet factor 4)
- Phlda1 (pleckstrin homology-like domain, family A, member 1)
- Pla2g12a (phospholipase A2, group XIIA)
- Plxna2 (plexin A2)
- Pmp22 (peripheral myelin protein 22)
- Pnisr (PNN interacting serine and arginine rich protein)
- Ppargc1a (PPARG coactivator 1 alpha)
- Prcd (photoreceptor disc component)
- Prelid2 (PRELI domain containing 2)
- Psat1 (phosphoserine aminotransferase 1)
- Rab30 (RAB30, member RAS oncogene family)
- Rapgef4 (Rap guanine nucleotide exchange factor 4)
- Rapgef5 (Rap guanine nucleotide exchange factor 5)
- Rgs16 (regulator of G-protein signaling 16)
- Rhob (ras homolog family member B)
- Ro60 (Ro60, Y RNA binding protein)
- Rps6ka3 (ribosomal protein S6 kinase A3)
- Rsrp1 (arginine and serine rich protein 1)
- RT1-Da (RT1 class II, locus Da)
- RT1-Db1 (RT1 class II, locus Db1)
- Rt1-ec2 (RT1 class Ib, locus EC2)
- S100g (S100 calcium binding protein G)
- Simc1 (SUMO-interacting motifs containing 1)
- Slc16a6 (solute carrier family 16, member 6)
- Slc20a1 (solute carrier family 20 member 1)
- Slc26a1 (solute carrier family 26 member 1)
- Slc3a1 (solute carrier family 3 member 1)
- Spry2 (sprouty RTK signaling antagonist 2)
- Sqle (squalene epoxidase)
- Tagln (transgelin)
- Tbkbp1 (TBK1 binding protein 1)
- Tet3 (tet methylcytosine dioxygenase 3)
- Tgfb3 (transforming growth factor, beta 3)
- Tgif1 (TGFB-induced factor homeobox 1)
- Thbd (thrombomodulin)
- Tifa (TRAF-interacting protein with forkhead-associated domain)
- Tmem11 (transmembrane protein 11)
- Tmem86a (transmembrane protein 86A)
- Tnfrsf12a (TNF receptor superfamily member 12A)
- Tomt (transmembrane O-methyltransferase)
- Tpm4 (tropomyosin 4)
- Traf6 (TNF receptor associated factor 6)
- Tsc22d2 (TSC22 domain family, member 2)
- Uap1l1 (UDP-N-acetylglucosamine pyrophosphorylase 1 like 1)
- Ubl4a (ubiquitin-like 4A)
- Vcl (vinculin)
- Wasl (WASP like actin nucleation promoting factor)
- Xiap (X-linked inhibitor of apoptosis)
- Zfp639 (zinc finger protein 639)
- Zyx (zyxin)
